# LJP007 A375 24H-AZ-628-3.33

Organism: Homo sapiens
Source: Enrichr library LINCS L1000 Chem Pert
Set type: genes differentially expressed after treatment with a drug or compound
Resource: https://clue.io/

Up-regulated or higher (185):
ORAI3, SERPINA5, CRABP2, H1-2, ELOB, ABHD4, PROM1, SOX2, SOX4, PYGL, ZSCAN31, OBSL1, VCAM1, LANCL1, MN1, TSPAN7, UCHL1, ALDH3A2, MYH11, CTSA, TAX1BP3, CITED2, PHYH, PLAGL1, SELENOP,
COX5B, OLFM4, KRT14, HMGN3, SPAG4, ACTG2, MEF2C, LTBP3, TXNL4B, PIR, PIK3R1, HERC6, SELENBP1, TLE4, TUBA1A, SULT1A2, MATN2, DECR1, VAT1, JUN, TNS3, TPD52L1, SYT11, DARS1, SULT1A1,
ST6GALNAC2, BBOX1, CAPN3, EPHX1, GAS1, H2BC5, DGLUCY, CLDN10, DHRS1, HSPA2, PLP1, CKB, NRCAM, FNBP1, PLXND1, ACTA2, MEIS1, RETREG1, LMOD1, H2AC6, ADIRF, ALDOA, DUSP1, S100A4, PGGHG,
SPINK2, WIPI1, POLD4, MAN2A1, GSTP1, TPM2, KLHL24, HLA-E, GABARAP, ATF3, RETREG2, SLPI, IRF9, CLIP3, NEU1, SCRG1, RPS4Y1, DES, MEIS2, TST, BBS1, MAGED1, GOLGA8B, NEAT1, KRT19,
MAF, PLAAT4, AQP1, HCFC1R1, CYBA, DNAJB2, NUPR1, UCP2, PRAF2, ASMTL, ERBB2, ATP1B1, HMG20B, TM7SF2, QPRT, AHNAK2, SECISBP2L, IFITM1, SLC6A8, ATP9A, CEACAM6, CNN1, ITPRID2, H1-0, ATP5MC2,
OSBPL9, DBI, F13A1, NPC2, RALGDS, TNS1, CRYAB, NDRG2, IL6ST, DEPTOR, TRIM22, MVP, CCNG2, SEMA3B, IDH2, MAGED2, RBKS, BEX1, ALDH3B1, KRT6A, IGFBP5, CLU, PDCD4, NIPSNAP1, BTG2,
GSTA1, YPEL5, AOPEP, ERBB3, ACKR3, MYLK, LIMK2, TMOD1, C1RL, CXCL14, LTBP1, NHERF1, MYL6B, GSN, CYFIP2, MSRB2, NCAM1, ANXA4, ALDH1A1, EFNA1, FDXR, NOTCH1, RARRES2, OLFML2A, FGFR3,
PLEKHB1, ADD3, SPATA20, COL21A1, PSME1, GSTA4, C3, GPM6B, VPS51, BTBD3

Down-regulated or lower (131):
GAL, RRP1B, ELK3, HSPA8, HSPA6, GRWD1, RIOX2, ZNF331, USP1, MICAL2, TRIP13, PHLDA2, GZMB, PLAU, SLCO4A1, DNAJC9, ANXA3, ETV4, ENOPH1, DTL, YRDC, RRS1, MRTO4, NOP56, NFE2L3,
PAK1IP1, HSPH1, FN1, RPF1, WSB2, ETV1, CDK2, NOP16, STX1A, MCM4, TNFRSF12A, HBEGF, DEK, TCL1A, ATAD2, DUSP5, SPRY4, PNP, BIRC2, ARHGDIA, COL4A1, COL6A1, MAFF, ITGB5, SYNCRIP,
SDC2, UPP1, CD320, SRSF7, FABP4, IGFBP3, NT5E, NOLC1, ENC1, PLAUR, SPRY2, SLC20A1, TM4SF1, UAP1, NKX3-1, GART, BOP1, MAK16, FASN, IER3, EPHA2, PHLDA1, MCM3, POLE2, GTPBP4,
PUS7, RPS6KA1, NRGN, MTHFD2, RALA, CEMIP2, NR1H2, KRT18, THBS1, RRM2, DKK1, DUSP4, MYBL1, MCM10, MELK, CXCL1, CTPS1, NCAPD3, SEMA3C, EFHD2, HMGA2, FCN1, AGTR1, ECT2, CDC25A,
PBK, RFC3, SEH1L, RAD51, SLC29A1, EIF5A, CCDC86, FABP5, CHEK1, SMURF2, WDR3, IGHM, SLC43A3, CHORDC1, TMPO, EMP1, AMIGO2, ACTN1, CCNE2, DUSP6, KRT7, PPARG, BAG3, FOSL1, CDC6,
EGR3, COL6A2, COL4A2, TLR4, FEN1, DSCC1
